Organism: Homo sapiens
Source: Harmonizome dataset Tahoe Therapeutics Tahoe 100M Perturbation Atlas
Set type: drug perturbation
Association: gene-drug perturbation associations by differential expression of gene following drug perturbation
Measurement: gene expression by RNA-seq

Increased expression (100):
- SOD2 (superoxide dismutase 2)
- NAMPT (nicotinamide phosphoribosyltransferase)
- GBE1 (1,4-alpha-glucan branching enzyme 1)
- FNDC3B (fibronectin type III domain containing 3B)
- FN1 (fibronectin 1)
- PLOD2 (procollagen-lysine,2-oxoglutarate 5-dioxygenase 2)
- TRIO (trio Rho guanine nucleotide exchange factor)
- IGFBP3 (insulin like growth factor binding protein 3)
- PDE10A (phosphodiesterase 10A)
- IMMP2L (inner mitochondrial membrane peptidase subunit 2)
- ZMYND8 (zinc finger MYND-type containing 8)
- NDRG1 (N-myc downstream regulated 1)
- MAGI2 (membrane associated guanylate kinase, WW and PDZ domain containing 2)
- HDAC9 (histone deacetylase 9)
- GRIN2A (glutamate ionotropic receptor NMDA type subunit 2A)
- AGAP1 (ArfGAP with GTPase domain, ankyrin repeat and PH domain 1)
- EDIL3 (EGF like and discoidin domains 3)
- DST (dystonin)
- AKAP12 (A-kinase anchoring protein 12)
- DCBLD2 (discoidin, CUB and LCCL domain containing 2)
- JMJD1C (jumonji domain containing 1C)
- VCAN (versican)
- ASPH (aspartate beta-hydroxylase)
- ATXN1 (ataxin 1)
- ELL2 (elongation factor for RNA polymerase II 2)
- TANC2 (tetratricopeptide repeat, ankyrin repeat and coiled-coil containing 2)
- VMP1 (vacuole membrane protein 1)
- KCNMA1 (potassium calcium-activated channel subfamily M alpha 1)
- TNS3 (tensin 3)
- VEGFA (vascular endothelial growth factor A)
- SDK1 (sidekick cell adhesion molecule 1)
- IQCJ-SCHIP1 (IQCJ-SCHIP1 readthrough)
- PRELID2 (PRELI domain containing 2)
- FLNB (filamin B)
- LRRFIP1 (LRR binding FLII interacting protein 1)
- STC1 (stanniocalcin 1)
- MMP12 (matrix metallopeptidase 12)
- BACE2 (beta-secretase 2)
- SIPA1L1 (signal induced proliferation associated 1 like 1)
- GLIS3 (GLIS family zinc finger 3)
- ABCA1 (ATP binding cassette subfamily A member 1)
- RBMS3 (RNA binding motif single stranded interacting protein 3)
- MSN (moesin)
- AKT3 (AKT serine/threonine kinase 3)
- LDHA (lactate dehydrogenase A)
- EFNA5 (ephrin A5)
- STAT3 (signal transducer and activator of transcription 3)
- CDK19 (cyclin dependent kinase 19)
- FNIP1 (folliculin interacting protein 1)
- PTPN12 (protein tyrosine phosphatase non-receptor type 12)
- RNF213 (ring finger protein 213)
- PPARD (peroxisome proliferator activated receptor delta)
- TXNIP (thioredoxin interacting protein)
- RBPJ (recombination signal binding protein for immunoglobulin kappa J region)
- RB1CC1 (RB1 inducible coiled-coil 1)
- ERRFI1 (ERBB receptor feedback inhibitor 1)
- RND3 (Rho family GTPase 3)
- PHF21A (PHD finger protein 21A)
- ATRX (ATRX chromatin remodeler)
- HMGA2 (high mobility group AT-hook 2)
- P4HA1 (prolyl 4-hydroxylase subunit alpha 1)
- CD44 (CD44 molecule (IN blood group))
- EGFR (epidermal growth factor receptor)
- MYOF (myoferlin)
- RAI14 (retinoic acid induced 14)
- ARFGEF3 (ARFGEF family member 3)
- ZNF292 (zinc finger protein 292)
- MCL1 (MCL1 apoptosis regulator, BCL2 family member)
- HERC4 (HECT and RLD domain containing E3 ubiquitin protein ligase 4)
- YEATS2 (YEATS domain containing 2)
- TENT5A (terminal nucleotidyltransferase 5A)
- KDM2A (lysine demethylase 2A)
- DLG1 (discs large MAGUK scaffold protein 1)
- C3 (complement C3)
- EXT1 (exostosin glycosyltransferase 1)
- HIVEP2 (HIVEP zinc finger 2)
- EIF2AK2 (eukaryotic translation initiation factor 2 alpha kinase 2)
- ITGA2 (integrin subunit alpha 2)
- IFI16 (interferon gamma inducible protein 16)
- PSD3 (pleckstrin and Sec7 domain containing 3)
- DIAPH2 (diaphanous related formin 2)
- KDM4C (lysine demethylase 4C)
- ARRDC3 (arrestin domain containing 3)
- RAD51B (RAD51 paralog B)
- IL1RAPL1 (interleukin 1 receptor accessory protein like 1)
- FMNL2 (formin like 2)
- SUPT3H (SPT3 homolog, SAGA and STAGA complex component)
- SMYD3 (SET and MYND domain containing 3)
- IL6ST (interleukin 6 cytokine family signal transducer)
- RUNX1 (RUNX family transcription factor 1)
- CASK (calcium/calmodulin dependent serine protein kinase)
- PHF3 (PHD finger protein 3)
- PLIN2 (perilipin 2)
- DOCK5 (dedicator of cytokinesis 5)
- HS2ST1 (heparan sulfate 2-O-sulfotransferase 1)
- ZBTB20 (zinc finger and BTB domain containing 20)
- ZBTB38 (zinc finger and BTB domain containing 38)
- C6orf62 (chromosome 6 open reading frame 62)
- ARHGEF3 (Rho guanine nucleotide exchange factor 3)
- MYO9A (myosin IXA)

Decreased expression (100):
GAPDH IER3 FTL TPT1 TMSB10 VIM RPS6 RPS8 RPL23 RPL19 PTMA RPS3 HSPA5 ANXA2 RPL12 RPS4X RPL32 RPL35A RPLP1 ACTG1 RPS19 RPL26 RPS24 RPLP0 RPLP2
RPL5 RACK1 RPL36 HLA-B RPS23 DEK RPS5 RPL13A ARL6IP1 KDM3A RPL31 PNRC1 RPS21 RPL28 HSP90AB1 RPL36A SCD MKI67 RPS27A RPL35 YBX1 THBS1 TOP2A GNAS HSP90B1
RPL38 RPL9 RPL11 RPL8 RPL7A RPL37A RPL7 RPS13 QKI RPS12 HSP90AA1 OGA TKT RPL34 EEF2 SLC25A5 RPS27 NT5C2 RPS14 FLNA RPL17-C18orf32 EIF1 ACSL4 RPS29 SRGN
RPS10 ATP5F1E S100A9 SDC4 LCORL UBC RNF145 RPS17 MT2A WDR45B THBS2 NEDD4L LOC112694756 CRY1 WTAP SMC4 RPL4 PSMA7 ASTN2 RPS15 SFRP1 POTEF RPL27A ZFAND3 SPAG9

Set: Brimonidine_SNU-423
Brimonidine perturbation in SNU-423 cell line (Tahoe Therapeutics)
